# LJP006 HME1 3H-nintedanib-10

Organism: Homo sapiens
Source: Enrichr library LINCS L1000 Chem Pert
Set type: genes differentially expressed after treatment with a drug or compound
Resource: https://clue.io/

Up-regulated or higher (49):
MTUS1, IRS2, MEIS1, DKK3, C1QA, CD14, MAOB, ALDH6A1, PAN2, TMX4, S100P, CSRP1, HPGD, WSB1, FAM107A, PRDX2, CXCL12, ELF5, AQP1, MGP, DPYD, CLEC3B, NRCAM, NFIB, C7,
PCNA, CFH, SCD, CBS, DEPP1, VCAM1, C1QB, TSC22D3, ADH1B, SLC24A3, PLCB1, IFI44L, CXCL9, GULP1, ACTG2, VSIG4, CLU, EFEMP1, UGT2B28, SPARCL1, LEPR, GPX3, ETV1, TFPI

Down-regulated or lower (40):
- SLC38A1 (solute carrier family 38 member 1)
- ALB (albumin)
- PFKFB3 (6-phosphofructo-2-kinase/fructose-2,6-biphosphatase 3)
- MMP12 (matrix metallopeptidase 12)
- JMJD6 (jumonji domain containing 6, arginine demethylase and lysine hydroxylase)
- SCG5 (secretogranin V)
- CDC25A (cell division cycle 25A)
- GLIPR1 (GLI pathogenesis related 1)
- PDGFA (platelet derived growth factor subunit A)
- TNFAIP8 (TNF alpha induced protein 8)
- MMP3 (matrix metallopeptidase 3)
- CXCL1 (C-X-C motif chemokine ligand 1)
- CRABP2 (cellular retinoic acid binding protein 2)
- PPIF (peptidylprolyl isomerase F)
- CXCL3 (C-X-C motif chemokine ligand 3)
- SPP1 (secreted phosphoprotein 1)
- IER3 (immediate early response 3)
- HMOX1 (heme oxygenase 1)
- NUP98 (nucleoporin 98 and 96 precursor)
- CXCL8 (C-X-C motif chemokine ligand 8)
- PLIN2 (perilipin 2)
- PTGS2 (prostaglandin-endoperoxide synthase 2)
- CCNE2 (cyclin E2)
- RRS1 (regulator of ribosome synthesis 1)
- IL6 (interleukin 6)
- CCL20 (C-C motif chemokine ligand 20)
- CEMIP (cell migration inducing hyaluronidase 1)
- DEGS1 (delta 4-desaturase, sphingolipid 1)
- LPXN (leupaxin)
- NAT1 (N-acetyltransferase 1)
- GATA3 (GATA binding protein 3)
- PNP (purine nucleoside phosphorylase)
- DSP (desmoplakin)
- TGFBI (transforming growth factor beta induced)
- GDF15 (growth differentiation factor 15)
- CDCA4 (cell division cycle associated 4)
- GLS (glutaminase)
- TXNDC9 (thioredoxin domain containing 9)
- PFKP (phosphofructokinase, platelet)
- SRSF2 (serine and arginine rich splicing factor 2)
